Organism: Homo sapiens
Source: Enrichr library LINCS L1000 Chem Pert
Set type: genes differentially expressed after treatment with a drug or compound
Resource: https://clue.io/

Up-regulated or higher (90):
A2M, ACKR3, ALDH2, ALDH3A2, ANGPTL2, ARL4C, ASS1, BCL6, BEX3, BLNK, C14orf132, C1orf54, C1QA, C1QB, CA2, CAMK2N1, CD163, CD44, CDH1, CEBPD, CHAC1, CHI3L1, COL3A1, COL4A5, COL4A6,
CORO1A, CXADR, CXCL9, CXCR4, DCHS1, DDIT4, ECH1, EGFL6, EML1, EMP2, EPHX1, FBN2, FGFR2, FGFR3, FXYD6, FZD5, GJA1, GLUL, GPC1, GPNMB, H1-2, H2BC12L, H2BC5, H2BC8, HLA-DQB1,
HMGN5, INSR, ISYNA1, LIMCH1, LMO3, LST1, MAN1C1, MAOA, MECOM, MNDA, NEFH, NVL, OLFM1, PAPSS2, PBX1, PCDH17, PPL, PRKAR2B, PRKCB, PTGS1, PTPRC, RAB13, RARRES2, RGS1, RGS5,
RXRA, S100A8, SDC1, SELENBP1, SERPINF1, SLC35E2B, SLC6A8, TDO2, TMSB15A, TMT1A, TPSAB1, TSPAN12, TSPYL5, TYROBP, UCP2

Down-regulated or lower (127):
ABL1 ACTN1 ADAM12 AKAP12 ALCAM ALDH1A3 AMD1 AP1S1 APOD ARF4 AZGP1 CAVIN1 CCN2 CCND1 CD59 CDH2 CDK6 CKAP4 COL1A1 COL9A3 CXCL12 CXCL8 CYP1B1 CYTH1 CYTL1
DACT1 DHCR7 DIMT1 DKK1 DLC1 DLX2 DSP ECI2 EGF EGR1 EIF4EBP1 EIF5A ELK3 ELL2 EMG1 FABP5 FBN1 FDFT1 FLNB FN1 FOSL1 FZD7 GALNT10 GALNT2 GLIPR1
GLS GTF2H5 HAPLN1 HMGCS1 HOXC6 IER3 IGFBP3 INHBA INPP4B INSIG1 ITGB3 ITGBL1 KCNE4 KRT6B LAMC1 LDLR LMCD1 LOX MAFF MAGEA12 MAGEA3 MAGEA6 MAPK13 MARCKS MOK
MSMO1 MTHFD2 MYC NTM OAT PDGFA PDGFC PDLIM2 PDZK1IP1 PHLDA1 PHLDA2 PIP PLAT PRKAG2 PTX3 PYCR1 RAB11FIP1 RASA1 RCAN1 RRAS2 RRS1 S100B SERPINE1 SERPINE2 SERTAD2
SFRP1 SLC26A2 SLC5A6 SMAD3 SMAGP SMURF2 SNRPG SORBS2 SOX9 SPARC SPTLC2 SRPX STK17A TCN1 TGFBI THBS1 TM4SF1 TNC TNFRSF10B TNFRSF12A TPM1 TSPAN5 TUBB2A UAP1 UGCG
VCAN XBP1

Gene list: LJP005 HA1E 24H-TWS-119-10
